Gene set: LJP008 A549 24H-NU-7026-10
Species: Homo sapiens
Database: Enrichr library LINCS L1000 Chem Pert
Set type: genes differentially expressed after treatment with a drug or compound
Resource: https://clue.io/

Up-regulated or higher (11):
- C4BPA (complement component 4 binding protein alpha)
- CAST (calpastatin)
- CDKN1B (cyclin dependent kinase inhibitor 1B)
- FGA (fibrinogen alpha chain)
- FGB (fibrinogen beta chain)
- FGG (fibrinogen gamma chain)
- RAB4A (RAB4A, member RAS oncogene family)
- SCG5 (secretogranin V)
- SNAP25 (synaptosome associated protein 25)
- TFPI2 (tissue factor pathway inhibitor 2)
- TM4SF4 (transmembrane 4 L six family member 4)

Down-regulated or lower (7):
- ITGA6 (integrin subunit alpha 6)
- JAG1 (jagged canonical Notch ligand 1)
- KRT13 (keratin 13)
- KRT6A (keratin 6A)
- PHLDA1 (pleckstrin homology like domain family A member 1)
- S100P (S100 calcium binding protein P)
- SET (SET nuclear proto-oncogene)
